# CCT036477

Organism: Homo sapiens
Source: Enrichr library LINCS L1000 Chem Pert Consensus Sigs
Set type: genes differentially expressed after treatment with a drug or compound
Resource: https://maayanlab.cloud/sigcom-lincs/#/Download

Up-regulated or higher (243):
ACAT2, ACTA2, ADAP1, AKR1B1, AKR1C1, AKR1C2, ALPK1, AMDHD2, ANXA6, AP1S2, APRT, ARHGEF6, ARPC1B, ARPC3, ASS1, ATP6V0E1, ATP6V1F, ATP8B1, BAMBI, BCAS2, BDKRB1, BHLHE41, BRD2, BTG1, CACYBP,
CAPN3, CCNG1, CDH1, CDH2, CDV3, CFD, CFI, CHAC1, CIB1, CLDN10, CLIC1, CLIC3, CNIH1, COL1A2, COPS7A, COX4I1, CP, CRABP1, CRNN, CRYBG1, CSTA, CSTB, CTSV, CX3CR1, CXCL8,
CYBA, CYP17A1, CYP4B1, DDIT3, DECR1, DEPTOR, DHRS2, DIRAS3, DLK1, DLX5, DNAJA1, DNAJB1, DSP, DUSP1, E2F2, EIF5A, ELF3, ENC1, ENPEP, EPHX1, ERP29, ESR1, ETV1, EYA2, FAM162A,
FDX1, FOLR1, FXYD3, GBE1, GLA, GPI, GPX3, GRN, HAUS2, HEBP2, HEXB, HLA-C, HLA-F, HLA-G, HMGN3, HMOX1, HOMER1, HOOK2, HP, HSPA1A, HSPA6, HSPA8, HSPB1, IER3, IER5,
IFITM2, IKZF1, IL7R, ING3, INHBE, ITGB7, KCNK2, KRAS, KRT13, KRT15, KRT19, KRT5, KRT6A, LCN2, LGALS3, LPCAT1, LYPD3, MAFB, MBP, MLPH, MPPED2, MRPL18, MSX1, MT1E, MT1HL1,
MYLIP, NDUFA6, NEU1, NMRK1, NOS3, NOTCH2NLA, NPM1, NQO1, NR1D2, NR4A2, NSG1, NT5E, OASL, OAZ1, OLFM4, OSTF1, PAK1, PCYOX1, PDZK1IP1, PENK, PERP, PGAM1, PHLDA1, PHLDA3, PI3,
PIH1D1, PIPOX, PIR, PLK2, PLPP3, PMEL, PODNL1, PODXL, POSTN, PPL, PPP2R5E, PRAME, PRDX2, PRR7, PYCARD, QPRT, RAB14, RAB25, RAP1B, RAP2A, RAP2B, RASGRP1, RBM34, REEP5, RHOBTB3,
RNASET2, ROBO1, RPL36AL, RPS25, RWDD2B, S100A11, S100A13, S100A7, S100A9, SALL1, SCAND1, SCO2, SEC11A, SERINC5, SERPINB5, SFN, SH2B2, SLC16A6, SLC2A3, SLC35E3, SLC67A1, SLC6A14, SLPI, SMAGP, SNAI2,
SOD1, SOX17, SPINK5, SPINT1, SPRR1B, SPRR2B, SPRR3, SRD5A1, STAR, STC1, STC2, STEAP1, STK38, TBC1D9B, TCEAL4, TEK, TENT5A, TENT5C, TFPI2, TMBIM4, TMEM260, TNFRSF11B, TP53I3, TRAPPC2L, TRAPPC6A,
TRIM29, TRIM38, TSPAN4, TXNIP, TYMP, UPK1A, UXT, VLDLR, VPS35, XBP1, ZBTB38, ZDHHC7, ZIC1, ZNF148, ZNF160, ZNF331, ZNF721, ZNF91

Down-regulated or lower (247):
ZBTB18, TPM4, CSF2RB, ELK3, RHOB, DST, CCNA2, ARID4B, SPARC, SMG7, TNKS2, ZEB1, AGT, MCM3, PTPRK, SMTN, MTMR11, ADAMDEC1, CD74, BASP1, UBR4, PRKCA, USP21, FUBP1, ZMIZ1,
TSC22D1, DENND3, RGCC, CXCL13, PBX1, PSD3, EFHC1, AGPAT5, GAS1, NAB1, DOCK1, UBQLN2, PTK2, ARID1A, FAR2, NPDC1, FBN2, BIK, TNKS, CELSR1, LITAF, PTK7, PUF60, SLC16A1, CENPF,
OGT, SVIL, TNNT1, MICAL2, HBEGF, CLDND1, NBEA, MAPKAPK2, ATP10D, RTN1, PALLD, KCNN4, CLC, CHERP, MAP7, CENPE, RAD23B, PLN, DES, RRBP1, ITPKB, ALDH1A1, CHGB, EFHD1, UBE2N,
FOXN3, NLRP2, MAOB, AXL, CCN2, NUP85, SORBS1, CPE, DDX18, DNAJC12, GFAP, NOTCH1, GDI1, CNN3, NF1, ALCAM, RFX7, POLR2I, TFEC, ATP1B1, SPOCK1, GALNT7, TBCB, FAM171A1, PIM1,
LZTFL1, ANOS1, PCK1, MYLK, CELF2, ARHGAP17, TNC, LMNB2, CXCL11, RASSF2, FHL1, FBXL7, FN1, ITGA6, PTPRZ1, TFR2, CD36, MCAM, ICMT, GLUD1, HHEX, DEPP1, PDLIM3, IRF8, L1CAM,
IRS2, SLC12A2, TGFBI, BTBD3, FILIP1L, TLE4, JCHAIN, CAMK2N1, SPTAN1, CXCL10, AHNAK2, SACS, MEX3D, IRAK1, ABCA2, ARHGAP29, ATP2A2, RIN2, SPON1, CDC42BPB, LPIN1, GOLIM4, TGM2, TMX4, JAM3,
SOX9, UCHL1, NRXN3, KIF1B, RFC5, ELOVL5, BMP4, CKB, F3, CYFIP2, RUVBL1, GOLM1, PDE4D, RAI14, MN1, VPS72, NELL2, RASL12, BAALC, GALNT2, CD40, PRPS1, HEPH, COL4A5, RUBCNL,
TBL1XR1, RHOA, UGT2B17, CXCL14, KLF9, TES, SYT1, RNPS1, YTHDF1, EZH2, SDAD1, NFIB, LRIG1, GAL, ATP11B, MAP4K4, TM9SF3, STK39, DKC1, KDM3B, PRKDC, TCF4, CSTF2T, ZSCAN18, LTBP4,
SLC33A1, GRB7, SPRED2, SPARCL1, UBE2C, COL4A6, CA2, LUC7L3, CPA3, MLF1, SORL1, TGFB2, CLIC4, PRR15L, SLC1A3, CALU, ALDH2, FZD7, MTA1, ZNF532, CETN2, SLC29A1, AKAP11, NR2F2, GTPBP4,
NVL, ADGRA3, HPRT1, CEP57, NXN, PKD2, ANKRD10, APOD, INPP5A, NAV2, RPS6KA2, RFC3, CENPU, FASN, GNA11, MYO1D, NR2F1, ACKR3, PDIA4, MTUS1, MBOAT2, PDLIM7
